Organism: Homo sapiens
Source: Harmonizome dataset LINCS L1000 CMAP Chemical Perturbation Consensus Signatures
Set type: small molecule perturbation
Association: gene-small molecule associations by differential expression of gene following small molecule perturbation
Measurement: gene expression by L1000 assay

Increased expression (240):
HLCS, ZNF331, SFMBT1, MGST2, RBM47, CD44, ASTN2, CLIC3, NONO, ZFP2, FIG4, CAPG, MARCKSL1, STX4, SIDT1, DENND2B, SPOCK2, CLN3, LINC01278, RND2, KCNIP1, PLP2, ZNF134, ZCCHC2, NEBL,
CFAP44, PDE8B, OAZ3, DXO, ARMCX4, GRIA4, SPACA9, DMD, PPP1R13L, CLEC16A, LIMK1, SLC1A2, TGFB2, ABCC8, CELSR3, GPX4, PNPLA4, PHKA1, VPS13D, OXTR, TCIRG1, CA5BP1, TLE3, ACACA, PRR14,
CPLANE1, LUZP2, ZNF669, CNGA3, ALDH5A1, ORC2, EPS15L1, PGLS, TAS2R7, POMT1, CASP9, ITPR2, TADA3, ZFX, GPRC5A, UST, PDK4, SV2A, ZDHHC8BP, AHCYL2, NIPAL3, PEX6, FABP7, HOXB13, CDC42EP4,
LONRF3, CSNK1D, TRHR, BPY2, MID2, NBEA, SLC7A1, ANOS1, ZNF93, CS, ATP1B2, NEK4, FCGBP, PDE11A, IGLL1, AQP4, CCDC7, PCDHB1, IL36R, KAT8, LYZ, PTEN, RNASET2, PPFIBP2, DOCK9,
UNC119B, PLAAT2, HNRNPL, SLC7A5, TIMP4, EIF2S3, AP3B2, PIP4K2B, ASIC3, NUPR1, AKR1B1, CATSPERG, ARNT2, MAP3K9, ABCA1, FAT1, CNPY3, TRIM16, CCDC22, RABEP1, ALDH3B2, HLA-DPA1, PBX2P1, ZNF85, SLC22A3,
ZNF419, ZNF639, BDNF, PTPRF, TTC39A, ATP2C2, SMR3B, CRNN, IGBP1, CHKA, USP21, P2RY1, GRK4, ATP13A1, MAZ, PHF11, MLYCD, ACTMAP, PHLPP2, DIO2, MARCHF6, SOAT1, GRIA1, NRXN1, SIPA1L3,
BCL2L11, LINC01963, DLG4, DZANK1, FOXN3, CNNM3, TSHR, CTPS2, SETD4, ABCC1, KATNIP, HNRNPU, GOLGA2P5, SCEL, IQCE, IL2RG, BTNL2, DHRS12, SIN3B, CSDC2, PKD1P1, NR3C2, LYPD3, MKRN3, PGD,
ZCWPW1, GREB1L, AMBN, TCEA1, UAP1L1, ADCY2, PPP1R14D, ANKRD26, PLEKHM2, KIF5C, ZNF556, NR4A3, TUBB4B, KCNQ1, ELL2, CAMKMT, TSPY1, PARD3, PBX3, TCP10L3, ADGRB2, USP24, CR2, XYLT1, TM7SF2,
IZUMO4, ENTREP1, SLC25A1, PIEZO1, IQCK, PSG7, SH2D3A, GFOD3P, CD96, NR4A2, EPCIP, ALDH2, ADAM22, KIF13A, MYBPC1, GPR37L1, AQP3, SERGEF, BRWD1, VEGFA, NINL, R3HDM1, SULT2B1, COXFA4L2, EMP2,
NLGN3, DOCK3, ZNF468, PPP1R26, EIF5A, UGGT1, ANKH, RNPEP, HMHB1, LAMP3, PTCH2, SUSD4, HLA-DRA, KLF9, MTA2

Decreased expression (261):
RPS15A RPS3A EMILIN1 RPS21 AFM RPS15 DUSP11 RPS27A HSD11B1 TPM1 MASP2 NRG1 OGDHL UBE2D2 GLYAT NAT8B CYP4F2 CRHBP FMO1 PGRMC1 XPNPEP2 FNTA NPY5R IL16 ALDH8A1
DEFB1 FKBP14 RPS14 PENK RECQL G6PC1 F2RL1 PTH1R SUCLG1 CPN2 CYP4A11 F9 SLC12A1 CCN4 HAO2 BHMT2 SLC2A2 SEC61B DDX1 DKK2 HOXC5 ISLR ARG1 ORM1 GCNT1
LAMB1 UFSP2 KIF26B EHHADH REN TYMS H2AZ1 FAT4 UTP11 MEOX1 NDUFS3 SERPINA6 FGB NHERF4 MYCN LDAH PROM1 GCKR NDUFA1 CXCL6 PPID SERPING1 NDN PTPRD APOH
IGF1 PDYN F10 MRPS22 HPF1 KNG1 BCHE APCS PTGFR GUCY1B1 TFPI CYP2B6 SCGB1D1 VRK1 CYP7A1 TDO2 PTRH2 FAM20B FASTKD2 ALB VNN1 EMC7 LSM1 HOXA1 LDB2
FRMD4B NDUFB6 TIAM2 NPHS2 GCA ST18 FETUB UNC5C NDUFA6 SDHB PTGIS MRPL20 LIPC CYP2C8 GAS1 NOL11 PPA2 NDUFB8 SLC16A7 EGR4 MRPS31 CCDC144A HNF4A DUSP6 COA1
SHBG CD248 EGFL6 DCN TAS2R14 GUCY1A1 SLC15A1 SLC13A1 PAFAH1B1 SNAI2 CLEC1B CXCL12 CEACAM21 GPX7 GBA3 RBX1 SLC22A7 PLG HTR2C PAH TNFRSF8 CTAGE9 PCK1 SERPINA4 PPP1R16B
FTCD OLFML1 ITGA4 GPR20 SAA3P PSMA5 MSRA CFHR5 F11 ANPEP EIF1 CEL MMP2 TINAGL1 AQP9 PSMA2 MRPL22 STEAP1 CYP2C9 ADGRA2 NRIP2 PPP2R2A F13B SLCO1B1 SLC22A1
HAO1 LPA MANSC1 CRP CFHR4 DUT RPS6KA5 COXFA4 GMFG PAX4 ACYP1 LIMS3 POP4 COX7A2 MRPS30 LMO2 ELAC2 RAPGEF5 NDUFAB1 NR1I3 TIMM17A LGMN SAA4 GYS2 SPP2
SLC38A4 CCL16 CDH9 ZNF835 PHC2 DHRS1 TREH CNIH4 CHRDL1 APOB HPD ABCA6 GNPDA1 ECT2 ASPA SMTN CYP4F3 FAM182A USP29 UGT2B4 MFAP4 IQCB1 TMEM258 ADH5 FBLN2
ATP5PO SLC10A1 MYL12A PCDHB8 TNFAIP6 LMTK1 CEBPE HGF FGL1 EOLA2-DT RNF7 SDHD MRPL35 APOF LRRC20 MAGOHB LAMTOR5 MRPL16 CYSLTR1 CCND1 MDH1 FAABTP MTX2 TEX30 EIF2S1
SNRPA1 FLRT2 MGAT2 LILRB5 NIT2 CFH ABI3BP STRN3 ATP4B STMN1 CXCR2

Set: BRD-K35209334
